Organism: Homo sapiens
Source: Enrichr library LINCS L1000 Chem Pert
Set type: genes differentially expressed after treatment with a drug or compound
Resource: https://clue.io/

Up-regulated or higher (114):
UGCG, BEX4, JPT2, OPTN, HS2ST1, HDC, ARHGAP35, PCK2, ECEL1, AKR1A1, DYRK1B, L1CAM, HAX1, CACNG4, CPS1, NRP2, NPM1, EMC7, XPNPEP2, QKI, BCL2A1, EPB41L2, NUP188, AMDHD2, FTSJ1,
DHX40, FRY, SMC1A, GCAT, ABCA5, PWP1, GNL3L, POLR1C, CACNG5, ERAP1, PAX8, PHKB, EPHA3, BID, TSKU, HFE, ARHGEF17, CENPF, TAF1A, ATP11A, ATAD2, GPR107, GZMA, SHB, CCND2,
NOS3, EN1, ITPR1, ARID5B, PSMG1, PNP, ASMTL-AS1, TMEM97, CCDC6, FBLN1, CAPN10, BAP1, CALU, NABP1, GAPVD1, GRM5, PMS2P1, NFIB, TRAM2, H2BC4, ABCF2, BAG4, SMNDC1, CLDN7, AP2S1,
CDADC1, CBX3, F7, ARPC4, ACAP1, OGFOD1, UBQLN2, TBC1D1, RAD50, LDB3, JUN, EN2, KRT5, DDX28, EDEM3, CYP3A7, KRT84, CD4, ATP2B1, CGGBP1, ATXN10, CERS4, LY75, NOX4, SORBS3,
TM9SF1, KIF20A, LSM14A, ACTL8, MYOZ2, RAB3GAP2, E2F3, RASA1, SYK, CDK10, P4HTM, NR1H2, ATOSB, RNF167

Down-regulated or lower (135):
- INF2 (inverted formin 2)
- CLEC11A (C-type lectin domain containing 11A)
- FRMPD4 (FERM and PDZ domain containing 4)
- MACF1 (microtubule actin crosslinking factor 1)
- DFFB (DNA fragmentation factor subunit beta)
- PRKACA (protein kinase cAMP-activated catalytic subunit alpha)
- FYN (FYN proto-oncogene, Src family tyrosine kinase)
- MRM2 (mitochondrial rRNA methyltransferase 2)
- FAM174B (family with sequence similarity 174 member B)
- BHLHE40 (basic helix-loop-helix family member e40)
- BICD2 (BICD cargo adaptor 2)
- GNRHR (gonadotropin releasing hormone receptor)
- IGHM (immunoglobulin heavy constant mu)
- RFX5 (regulatory factor X5)
- AFF1 (ALF transcription elongation factor 1)
- EML3 (EMAP like 3)
- LINC00574 (long independently transcribed non-coding RNA 574)
- FBXL6 (F-box and leucine rich repeat protein 6)
- P2RY14 (purinergic receptor P2Y14)
- ADD3 (adducin 3)
- FRS2 (fibroblast growth factor receptor substrate 2)
- CYLD (CYLD lysine 63 deubiquitinase)
- ISG20 (interferon stimulated exonuclease gene 20)
- CFAP410 (cilia and flagella associated protein 410)
- KANSL1L (KAT8 regulatory NSL complex subunit 1 like)
- CBLB (Cbl proto-oncogene B)
- PTK2 (protein tyrosine kinase 2)
- PLEKHM1 (pleckstrin homology and RUN domain containing M1)
- STK10 (serine/threonine kinase 10)
- CLTCL1 (clathrin heavy chain like 1)
- RBM15B (RNA binding motif protein 15B)
- DBR1 (debranching RNA lariats 1)
- AAGAB (alpha and gamma adaptin binding protein)
- CDKL3 (cyclin dependent kinase like 3)
- DRP2 (dystrophin related protein 2)
- HOXD10 (homeobox D10)
- DNAJC7 (DnaJ heat shock protein family (Hsp40) member C7)
- GABRP (gamma-aminobutyric acid type A receptor subunit pi)
- CSF2RA (colony stimulating factor 2 receptor subunit alpha)
- HSP90B1 (heat shock protein 90 beta family member 1)
- HLTF (helicase like transcription factor)
- COPB2 (coat protein complex I subunit beta 2)
- AGGF1 (angiogenic factor with G-patch and FHA domains 1)
- DACH1 (dachshund family transcription factor 1)
- DCK (deoxycytidine kinase)
- ASB8 (ankyrin repeat and SOCS box containing 8)
- BCKDHB (branched chain keto acid dehydrogenase E1 subunit beta)
- RRP8 (ribosomal RNA processing 8)
- ADGRE3 (adhesion G protein-coupled receptor E3)
- CHST3 (carbohydrate sulfotransferase 3)
- AKT3 (AKT serine/threonine kinase 3)
- DBP (D-box binding PAR bZIP transcription factor)
- CEACAM5 (CEA cell adhesion molecule 5)
- CRK (CRK proto-oncogene, adaptor protein)
- ZNF586 (zinc finger protein 586)
- H2BC8 (H2B clustered histone 8)
- GID8 (GID complex subunit 8 homolog)
- NUP133 (nucleoporin 133)
- HFE (homeostatic iron regulator)
- HPGDS (hematopoietic prostaglandin D synthase)
- ZNF451 (zinc finger protein 451)
- HRH4 (histamine receptor H4)
- CENPC (centromere protein C)
- VCAN (versican)
- AP3S2 (adaptor related protein complex 3 subunit sigma 2)
- AKAP13 (A-kinase anchoring protein 13)
- RNMT (RNA guanine-7 methyltransferase)
- MAN2B1 (mannosidase alpha class 2B member 1)
- CCDC25 (coiled-coil domain containing 25)
- KNL1 (kinetochore scaffold 1)
- ELP4 (elongator acetyltransferase complex subunit 4)
- ERAL1 (Era like 12S mitochondrial rRNA chaperone 1)
- IDH3A (isocitrate dehydrogenase (NAD(+)) 3 catalytic subunit alpha)
- OSER1 (oxidative stress responsive serine rich 1)
- DPF2 (double PHD fingers 2)
- DYNC2LI1 (dynein cytoplasmic 2 light intermediate chain 1)
- ACTR5 (actin related protein 5)
- CTSD (cathepsin D)
- RETREG2 (reticulophagy regulator family member 2)
- APC2 (APC regulator of Wnt signaling pathway 2)
- CASP7 (caspase 7)
- JMJD7 (jumonji domain containing 7)
- ADAM28 (ADAM metallopeptidase domain 28)
- PDLIM1 (PDZ and LIM domain 1)
- TSPAN4 (tetraspanin 4)
- RAB11B (RAB11B, member RAS oncogene family)
- ABCA2 (ATP binding cassette subfamily A member 2)
- BCAT1 (branched chain amino acid transaminase 1)
- DICER1 (dicer 1, ribonuclease III)
- DEPDC5 (DEP domain containing 5, GATOR1 subcomplex subunit)
- LBR (lamin B receptor)
- TRIM2 (tripartite motif containing 2)
- PHGDH (phosphoglycerate dehydrogenase)
- MAPKAPK5-AS1 (MAPKAPK5 antisense RNA 1)
- LYRM1 (LYR motif containing 1)
- HESX1 (HESX homeobox 1)
- DECR2 (2,4-dienoyl-CoA reductase 2)
- CLASP2 (cytoplasmic linker associated protein 2)
- CRISP3 (cysteine rich secretory protein 3)
- CACNG2 (calcium voltage-gated channel auxiliary subunit gamma 2)
- TOP2A (DNA topoisomerase II alpha)
- AMZ2 (archaelysin family metallopeptidase 2)
- CHD3 (chromodomain helicase DNA binding protein 3)
- ASB4 (ankyrin repeat and SOCS box containing 4)
- DAG1 (dystroglycan 1)
- CAPRIN1 (cell cycle associated protein 1)
- CR2 (complement C3d receptor 2)
- CALR (calreticulin)
- B3GALT1 (beta-1,3-galactosyltransferase 1)
- C2orf68 (chromosome 2 open reading frame 68)
- SRC (SRC proto-oncogene, non-receptor tyrosine kinase)
- GDI2 (GDP dissociation inhibitor 2)
- GPR161 (G protein-coupled receptor 161)
- HLF (HLF transcription factor, PAR bZIP family member)
- AHNAK (AHNAK nucleoprotein)
- CEP97 (centrosomal protein 97)
- HSPH1 (heat shock protein family H (Hsp110) member 1)
- CTNNA1 (catenin alpha 1)
- MAPKAPK2 (MAPK activated protein kinase 2)
- MELK (maternal embryonic leucine zipper kinase)
- GTF2A2 (general transcription factor IIA subunit 2)
- BLOC1S1 (biogenesis of lysosomal organelles complex 1 subunit 1)
- CSPG4 (chondroitin sulfate proteoglycan 4)
- C19orf53 (chromosome 19 open reading frame 53)
- FH (fumarate hydratase)
- OLFML2B (olfactomedin like 2B)
- HOOK1 (hook microtubule tethering protein 1)
- CRYBB1 (crystallin beta B1)
- P2RY2 (purinergic receptor P2Y2)
- HADHA (hydroxyacyl-CoA dehydrogenase trifunctional multienzyme complex subunit alpha)
- ACSBG1 (acyl-CoA synthetase bubblegum family member 1)
- CCZ1 (CCZ1 vacuolar protein trafficking and biogenesis associated)
- CEACAM3 (CEA cell adhesion molecule 3)
- ING1 (inhibitor of growth family member 1)
- ANGEL2 (angel homolog 2)

Gene list: CPC007 PC3 24H-emetine hydrochloride-10.0
